# SAP18

Organism: Homo sapiens
Source: Harmonizome dataset CM4AI KOLF21J CRISPRi Gene Perturbation Atlas
Set type: gene perturbation
Association: gene-gene perturbation associations by differential expression of gene A following perturbation of gene B
Measurement: gene expression by RNA-seq

Sin3A-associated protein, 18kDa. Histone acetylation plays a key role in the regulation of eukaryotic gene expression. Histone acetylation and deacetylation are catalyzed by multisubunit complexes. The protein encoded by this gene is a component of the histone deacetylase complex, which includes SIN3, SAP30, HDAC1, HDAC2, RbAp46, RbAp48, and other polypeptides. This protein directly interacts with SIN3 and enhances SIN3-mediated transcriptional repression when tethered to the promoter. A pseudogene has been identified on chromosome 2. [provided by RefSeq, Dec 2008] (NCBI Entrez Gene Database, 10284)

Increased expression (268):
CFAP61 SPTBN5 ADTRP SLX1A CCN3 OTOF IL21R NTN5 TRPM8 NPFF PXT1 TMEM79 ERVV-1 PDZRN4 FOXN4 SPMIP11 LOC105378220 RNF39 BTLA HLF TENT5D FOXA2 GPD1L TRPV5 TDRD9
TMEM176B CABP4 SLC28A3 BIRC3 SLC23A3 DNASE1L2 TNFSF18 ZFP57 ARHGAP36 OSR2 SIRPB2 AZGP1 SLC16A6 DLX4 TMC2 OR4D9 REM2 AIPL1 CSNK2A3 PRR22 LVRN GPAT2 SLC10A5 ASGR2 MPL
MYH1 PRSS36 NUDT18 SPINK14 ITIH6 GNRHR TREML4 CRYGC ACOT12 CORO6 NR4A3 OR52A5 CIMIP2B CCN5 DEPP1 CPHXL2 H1-6 PTH1R NHLH2 ALX4 TRPC7 ADGRG3 SIM1 MATCAP2 ANKRD40CL
SPMIP7 SPEGNB STRIT1 FAM240A C17orf113 LOC124903372 POU2AF2 CPHXL STPG3 H1-8 SLC1A7 ASB5 ASB4 ATP13A5 GRXCR1 TAS2R30 NTRK2 TMPRSS11D NAPSA SLC6A1 SLC5A9 SLC5A8 USP26 IL12RB1 PCDHB13
CFC1 ZNF705A MOV10L1 CELA2A ARMS2 NHLRC4 OVOL3 NPNT NPIPB9 TMCO2 OR2Z1 AK8 TNR CXCR5 CTAGE4 SCML4 KLF4 SLC7A9 FBP1 SH2D4B LRTM2 NOG HAMP CALML5 HCAR1
HSPB9 ZNF474 PMP2 C17orf107 ITGBL1 KCNK3 CDH10 PAGE4 PCDHGA4 PLA2G2C ADCY4 LAMB3 CNR2 GBX2 ADRA2A MB SRD5A2 MYLK2 INCA1 DLX3 PCDHGA3 NUPR1 BCO1 GALNTL5 SLC4A1
ANKRD55 CDH17 VAV1 GOLGA8R STMND1 CMPK2 PATE2 CD82 PTCRA AVP MMP12 BANF2 RAB7B PRG2 ICAM2 PASD1 CLEC2A DBH PITX2 ZC2HC1B OR5A1 F13A1 GLT6D1 C5AR2 PPEF2
CRHR1 DUSP13B SCTR GTF2H2 CHRAC1 MYLK RAB5A HCK FBXL16 LSM11 SLC25A20 AGER PLAC9 NPAS2 INPP5A GRK2 GGA2 SMAD5 RAB6B SERPIND1 PCDHA9 RASL11A TMEM233 PRXL2B CD164L2
EFCAB7 EMILIN2 STX3 PRDM6 ZNF273 POPDC2 TNFSF9 KCNJ4 PLEKHA6 SLC44A1 BICDL1 GPX2 FCER2 ZBTB5 POLR1C MAPK6 EXOC7 SMPD2 RPRML CLBA1 FADS1 ABL2 PAK2 STAG3 SLC51B
PPP1R17 TMUB1 NMNAT2 SERPINI1 NANOS1 EFR3A CA12 ARB2A CDK12 TIAM2 FGFR2 FKBPL MAPT DYNC1I2 FABP7 BBS9 SELENON RHOT2 UBE2D4 RIPPLY3 ITGB1 IDH3B ZNF7 VGF SULT2B1
MREG NEB EHD3 STARD7 ZNF507 MRPS18A PCBD2 OXR1 NOC3L SLC9A6 SLC4A2 DGAT2 CDK19 TPP1 NAA60 SLC25A11 TLE2 RNPC3

Decreased expression (136):
NAT2 SLC4A9 NUTM1 CACNA1I MYL7 ANO1 CBY3 LGR6 MMP26 C16orf54 SLC2A7 REN YPEL4 ETV2 SPPL2A GH1 NUTM2G TBC1D28 A1CF BAAT C17orf78 OR2A42 NLRP7 IL17C MYOZ1
CAB39L FAXC RASD1 DRP2 PRSS53 MARCHF10 EVI2A ZNF99 RBM20 EXOC3L1 UBXN10 GOLGA8H SPDYE17 MIA KIF1C-AS1 SP140L CALCA SCARA5 PROKR1 FAM209A KCNK2 ABCC9 INHBC TTLL11 RASSF10
STON2 CRISPLD2 TNK1 SCML1 WFDC10B ABCA2 RELL2 ATG2B BAMBI PANX2 UIMC1 RNF212 SGSH PBK SYNJ1 SLC35B2 TSPAN31 BCAP29 ICE1 PCLAF LEMD1 SPDYE10 TMT1B FYB2 PCDHA11
LPIN3 ACCS LITAF UNK OTOGL TMEM82 PELI2 CCNE2 IFT56 RUMY2 XPO7 RHBDD2 RXRB CRB2 IVNS1ABP TNFAIP8L2-SCNM1 CLDN10 RCHY1 UBXN8 ZBTB49 ZNF689 BLOC1S3 JAKMIP1 TAPBPL MMD2
BPNT1 C7orf78 GREM2 MTAP TMEM17 MPHOSPH6 NOC4L TOP3B FREM1 UBE3B CTDSPL PIN1 CTCF ALDH2 AGFG1 CLTB HSPH1 FPGS LIN9 FHL3 SYNRG RTL6 DYNC1I1 POMK TMED4
ADARB2 KRABD4 METTL2B AIM2 NRK PRDM11 RAB4B PELI3 SASH1 LEPROT PRMT5
